Organism: Mus musculus
Source: Enrichr library HDSigDB Mouse 2021
Set type: gene signatures collected for Huntington's disease research
Resource: https://www.hdinhd.org/

Genes (797):
Aak1, Aamdc, Abat, Abhd12, Abhd3, Abhd6, Abi1, Abr, Acap2, Aco2, Acox1, Acsl3, Acsl6, Acss1, Acss2, Actr3, Acvr1, Acvr1c, Adam8, Adamts9, Adcy1, Adcy2, Adcy9, Adgrf4, Adhfe1,
Adora1, Agt, Ahcyl1, Ahcyl2, Ak5, Aldh1a7, Aldh1l2, Aldh5a1, Aldoc, Alox12b, Amigo1, Amph, Amt, Ankrd29, Ankrd33b, Ankrd63, Anks1b, Ano3, Anxa11, Aoc2, Ap1g2, Ap1s1, Ap2b1, Ap3b1, Api5,
Arf3, Arhgap12, Arhgef2, Arhgef25, Arhgef26, Arl6ip6, Arpc1a, Arpc2, Arpc4, Arpc5, Arr3, Arrb2, Asrgl1, Atf6, Atp1a2, Atp1b1, Atp1b2, Atp2a2, Atp2b1, Atp6v0e2, Atp6v1g2, Atpaf1, B3galt2, Bag4, Bambi,
Bap1, Bdnf, Bhlhe40, Bmp1, Bok, Brd9, Brinp1, Brk1, Brwd1, Btbd3, Btbd9, C1ql2, C1ql3, C2cd5, C4b, Cables2, Cabp7, Cacnb2, Cacng6, Calb1, Calm1, Calm3, Calr, Camk1d, Camk2a,
Camk2b, Camk2n1, Camkk1, Camkk2, Camta1, Cap1, Cap2, Capn3, Capza2, Capzb, Card14, Catsperz, Cblb, Ccbe1, Ccdc3, Ccdc73, Ccnf, Cd109, Cd38, Cdc40, Cdc42se2, Cdh11, Cdh24, Cdh9, Cdip1,
Cdk16, Cdk3, Cdk5rap1, Cdk7, Celf2, Cfap100, Cfap300, Cfap74, Chgb, Chid1, Chka, Chn1, Chrd, Chrm1, Chrm3, Chst11, Cldn12, Cldn22, Clec5a, Clmp, Clstn2, Clu, Clvs2, Cnih2, Cnksr2,
Cnot4, Col20a1, Copg1, Cops9, Coq2, Cpe, Cplx1, Cplx2, Cpne4, Cpne6, Cpne7, Cpne9, Cracdl, Crhbp, Crim1, Crls1, Csnk1a1, Cttn, Ctxn1, Cxcl14, Cyb5b, Cyb5r4, Dab1, Dcaf6, Dclk1,
Dcn, Ddah1, Ddn, Dennd1b, Desi1, Dffa, Dgat2l6, Dhcr7, Dhx33, Dkk3, Dlat, Dlg2, Dlg3, Dlgap1, Dlx1, Dlx6, Dmtf1, Dnaja4, Dnajc1, Dnajc16, Dnajc21, Dnajc5, Dnhd1, Doc2b, Dock4,
Dpf3, Dpp6, Dr1, Drd5, Drosha, Dsp, Dusp18, Dusp5, Dusp6, Dynll1, Edem2, Ednrb, Efna3, Efr3a, Efr3b, Eftud2, Ehd3, Eif1b, Elapor1, Elavl1, Elavl2, Elmo2, Emc4, Enc1, Eno2,
Enox1, Entpd6, Epha10, Epha3, Epha4, Epha6, Epha7, Ephx2, Epop, Erc1, Erc2, Erg28, Evc2, Ezh1, Faah, Fads1, Fam107a, Fam131a, Fam13c, Fam216a, Fastkd5, Fat4, Fbxw11, Fbxw7, Fdft1,
Fezf2, Fgf9, Fgfr1op2, Fkbp1a, Fkbp5, Flrt3, Fndc5, Foxn2, Fpgt, Frem3, Fut8, Gabbr1, Gabra2, Gabra4, Gabra5, Gabrb1, Gabrd, Galnt17, Garem1, Gdap2, Gdf11, Gfod1, Gins2, Gja1, Gldc,
Glis3, Glt8d2, Glud1, Glul, Gmcl1, Gmfb, Gnao1, Gnaq, Golm1, Gpd1, Gpm6b, Gpr137c, Gpr83, Gprc5b, Gramd1b, Grem1, Grhl1, Gria1, Gria2, Grik2, Grm1, Grm3, Gsg1l, Gstm2, Gtf2h2,
Habp4, Hacd2, Hapln1, Hapln4, Hcfc2, Hebp1, Hectd2, Hey1, Hipk4, Hivep2, Hlf, Hmgcs1, Hnrnpul2, Homer1, Homer3, Hopx, Hpca, Hpdl, Hpn, Hrk, Hs3st4, Hsp90b1, Hsph1, Htr1b, Htr2a,
Htr4, Htra1, Htra4, Htt, Idh3b, Idi1-ps1, Ift20, Ift56, Igfbp5, Ighm, Igsf11, Il1r1, Il1rap, Il20rb, Il33, Ina, Inafm2, Inca1, Inka2, Ip6k2, Ippk, Iqgap2, Iqsec3, Isca1, Itga11,
Itga8, Itih3, Itpa, Itpka, Itprid1, Ivd, Iyd, Jph1, Kalrn, Kbtbd11, Kcna1, Kcnab2, Kcnc1, Kcnc2, Kcnc3, Kcng4, Kcnip2, Kcnip4, Kcnj10, Kcnn2, Kcnq5, Kcns2, Kcns3, Kctd1, Kctd4,
Kctd6, Khdrbs3, Kif17, Kif5c, Kifbp, Kit, Klhl2, Klk8, Krt5, Krt9, Ky, Lamp5, Lancl1, Large1, Lats2, Lcat, Lct, Ldhd, Lgr4, Limd2, Lingo3, Lmo4, Lratd1, Lrig1, Lrrc10b,
Lrrc20, Lsm11, Lsm8, Lurap1l, Ly6e, Lynx1, Lyst, Lzts3, Magi2, Malat1, Maml2, Map2k1, Map4k3, Map6d1, Mapk1, Mapk10, Mas1, Mcm6, Mettl17, Mettl3, Mfap3l, Mical2, Mipep, Mmd, Mmd2,
Mmp17, Mmp19, Mrpl48, Mrps18a, Msmo1, Msra, Mt3, Mtch2, Mtmr1, Mtmr12, Mxra7, Mylk3, Myo5b, Myoc, Naa50, Napa, Napepld, Nbl1, Ncald, Ncs1, Ndrg2, Ndufa10, Ndufa12, Nebl, Nectin3,
Nefh, Nefl, Nell2, Net1, Neto1, Neto2, Neurod6, Nfx1, Nhlh1, Nifk, Nkd2, Nmt1, Nnat, Npr1, Nptn, Nptx1, Nptxr, Npy, Npy2r, Npy5r, Nr4a3, Nrcam, Nrip1, Nrl, Nrn1,
Nrp1, Nscme3l, Nsdhl, Nsf, Nsg1, Nsmf, Nt5dc3, Ntrk2, Ntsr2, Nudt15, Nudt3, Nusap1, Ociad2, Oga, Ogfrl1, Ogn, Olfm1, Olfml2b, Oprd1, Orai2, Orai3, Osbpl6, Otof, Otos, Ovgp1,
P3h2, Pak1, Pantr1, Paqr8, Park7, Parp1, Parp6, Pbx2, Pcdh20, Pcsk2, Pde11a, Pdyn, Pdzd2, Peak1, Peli2, Penk, Pfn1, Pgbd5, Phkg1, Pi4ka, Pip4k2c, Pip5k1b, Pitpnc1, Pja2, Pkp2,
Pla2g2f, Pla2g7, Plat, Plcb1, Plekha2, Plk2, Plk5, Plpp3, Plpp4, Pls3, Plxna4, Pofut4, Polb, Pop5, Ppfia2, Ppil2, Ppm1e, Ppp1r1a, Ppp1r7, Ppp2r5c, Ppp3ca, Ppp3r1, Ppp4r4, Prdm8, Prdx6,
Prex2, Prickle1, Prickle2, Prkaca, Prkag2, Prkca, Prkcb, Prkcd, Prkce, Prkcg, Prmt8, Prr14l, Prrt2, Prss23, Prss35, Prtg, Prxl2a, Psd3, Psme4, Psrc1, Ptcd3, Pter, Ptgs2, Ptk2b, Ptma,
Ptpn3, Ptprj, Pxdn, Pygb, Rab15, Rab3ip, Rab40b, Rab6b, Rab8b, Rabgap1l, Ralgapa1, Ramp2, Rapgef2, Rapgefl1, Rasal2, Rasd1, Rasd2, Rasgrp1, Rasl11a, Raver2, Rbfox1, Rerg, Rflnb, Rfx3, Rgcc,
Rgl1, Rgs7bp, Rgs8, Rin1, Rnf149, Rnf182, Robo3, Rock2, Rspo2, Rtf2, Ryr2, S1pr1, Sbno1, Sc5d, Scgn, Schip1, Scin, Scn1b, Scn2b, Scn3b, Scn4b, Scube1, Sdf4, Sebox, Sec14l2,
Sel1l3, Selenow, Sema5a, Sema7a, Senp2, Septin3, Septin5, Serpinb8, Serpinf1, Serpinf2, Sertm1, Sesn1, Sfpq, Sfxn5, Sh3bgrl3, Sh3bp5, Sh3gl2, Shisa6, Sidt1, Sirpa, Slc1a2, Slc1a3, Slc20a1, Slc24a2, Slc25a14,
Slc25a23, Slc27a3, Slc30a2, Slc35f3, Slc39a10, Slc39a14, Slc39a2, Slc4a4, Slc6a8, Slc7a14, Slc9a2, Slc9a4, Slmap, Smad3, Smim10l1, Smim13, Smim17, Smim20, Smoc2, Sms, Snap25, Sntb2, Socs2, Socs5, Sorcs3,
Sort1, Sowaha, Spag5, Sparc, Sparcl1, Spata2l, Spcs3, Spire1, Spred1, Spred2, Sqle, Srsf9, Ssbp2, St18, St6galnac5, St8sia5, St8sia6, Stac2, Stac3, Stim2, Stra6, Stx1b, Stxbp6, Suds3, Susd6,
Sv2b, Sybu, Syn2, Syndig1, Syne1, Syne4, Synj1, Synpo, Syt1, Syt7, Tafa1, Tamalin, Tanc1, Tbce, Tead1, Tef, Tesc, Tex2, Tgfb2, Thbs3, Thpo, Thrsp, Thsd4, Timp4, Tle1,
Tm6sf2, Tmc4, Tmcc1, Tmem121b, Tmem150c, Tmem200a, Tmem25, Tmem38a, Tmem47, Tmem91, Tnfrsf25, Tnfrsf8, Tnfrsf9, Tox4, Tpm1, Tppp, Traip, Trank1, Trhde, Trim2, Trim37, Trim9, Trnp1, Trpc6, Trps1,
Tspan13, Tspan17, Tspan5, Tspan7, Tspyl5, Ttc14, Ttc19, Ttc39c, Ttl, Ttll11, Ttll3, Ttyh1, Tuba4a, Tuba8, Txnl4a, Txnl4b, U2af1l4, Ubac2, Ubash3a, Ubash3b, Ube2a, Ube2g2, Ube2w, Ubxn2b, Unc5c,
Upf2, Uvrag, Vamp1, Vamp2, Vstm2a, Wasf1, Wasl, Wfs1, Wipf3, Wnk4, Wsb2, Yipf1, Ypel4, Ywhah, Zap70, Zbtb11, Zbtb18, Zbtb20, Zdhhc6, Zfp91, Zmynd8, Zswim5

Gene list: Down-regulated Genes In Hippocampus Of 10 Mon HD Q175 Mice Vs Q20 GSE73503
Study: GSE73503
